Organism: Homo sapiens
Source: ChEA3 benchmark signatures
Content: genes that go up after a single transcription factor is knocked out, knocked down or overexpressed (GEO study)

Genes (317):
ACKR3, ACSL3, ACTN1, ADAM10, ADAMTS1, ADI1, AKR1B1, ALCAM, ANK3, ANKS1A, ANXA1, ANXA2, ANXA8, AP2S1, AP3S1, APP, ARF4, ARHGAP29, ARHGDIB, ARHGEF3, ARL4A, ARL6IP5, ARMCX1, ARPC2, ARPC3,
ARRDC4, ATP1B1, ATP6V0D1, ATP6V1G1, B2M, BASP1, BCL11A, BEX3, BZW2, CAPNS1, CAST, CCNG2, CD164, CD63, CDH11, CDH3, CDIPT, CDK2AP1, CDK4, CEBPB, CEBPD, CFL1, CGA, CHCHD2, CHST2,
CHSY1, CITED2, CKAP4, CLIC1, CNN3, COL12A1, COL15A1, COL1A1, COL1A2, COL3A1, COL5A1, COL5A2, COL6A2, COL6A3, COLEC12, CRABP2, CRISPLD2, CTHRC1, CTSL, CUTA, CXCL12, CXCL14, DCAF6, DCN, DCTN3,
DDB1, DDX1, DDX39A, DDX5, DEGS1, DIO3, DLK1, DNAJA1, DYNLL1, DYNLT1, EEF1A1, EFNB2, EFR3A, EGFL6, EGFLAM, EID1, EIF3E, EMP3, EPAS1, EPS8, ERH, ERP27, ERRFI1, F3, FABP5,
FN1, FRMD6, FZD6, GABARAP, GABARAPL2, GABRP, GALNT7, GJA1, GNG11, GPX8, GRHL2, GTF3C6, GYG1, H2AZ1, H3-3B, H3P6, H4C3, HAND1, HAPLN1, HGF, HIF1A, HLA-C, HMGN2, HMGN3, HNRNPH1,
HOXB2, HPGD, HSPA1A, HSPA2, HSPB1, IFITM1, IFITM2, IFITM3, IGDCC4, IGF2, IGFBP3, IGFBP5, IL1R1, IL6ST, ISCU, ITGAV, ITGB6, JTB, JUN, KCNJ2, KDELR3, KRT18, LAPTM4A, LBH, LGALS1,
LGALS3BP, LIMA1, LUM, MAGED2, MALAT1, MAN1A1, MAP1B, MATN2, MDK, MEIS2, MEST, MFAP4, MFSD1, MGP, MLLT11, MMADHC, MME, MMP9, MORF4, MORF4L1, MORF4L2, MRFAP1, MRPS6, MT-ATP6, MT-CO1,
MT-CO2, MT-ND2, MT-ND3, MT-ND4, MTCH1, MTR, MXRA5, MYADM, MYL12A, NACA4P, NAGK, NAP1L3, NDN, NDNF, NDUFA12, NDUFA13, NID2, NME7, NNMT, NOP10, NORAD, NPTN, NR2F2, NRIP1, NXN,
OAT, OLFML3, OST4, PALLD, PCNA, PCOLCE, PDLIM1, PDPN, PDZRN3, PEG10, PFN2, PHACTR2, PHLDB2, PIK3R1, PLAGL1, PLAT, PLD3, PLOD2, PLPP3, PLTP, PON2, POSTN, PPIA, PPIC, PRDX5,
PSMB5, PTN, PTTG1IP, QPRT, RAB13, RABAC1, RAN, RARS1, RBMS1, RCN1, RDH10, RFLNB, RGS2, RHOU, RND3, RPL22L1, RRAGA, RTL8C, RTN4, S100A11, S100A4, SDCBP, SELENOM, SEMA4C, SERINC1,
SERINC3, SERPINF1, SETP4, SFN, SFRP2, SGCE, SHISA2, SLC38A1, SLC38A2, SLC40A1, SLC5A3, SLIT2, SLN, SNAI2, SNAPIN, SOD1, SPARC, SPIN1, SPIN4, SPON2, SPOPL, SRP14, SRPX, SRSF2, SRSF3,
SSR2, SST, SUCO, SULF1, TAC3, TAX1BP3, TCEAL1, TCEAL3, TCEAL4, TCEAL9, TFPI2, TFRC, TGFBI, TGFBR3, TIMP1, TMBIM4, TMEM263, TMEM45A, TMSB10, TMSB4X, TNFRSF21, TOMM5, TPM1, TPT1, TRMT112,
TSPAN13, TUBA1A, TUBB6, TXNDC5, TXNIP, UBB, UBL3, UCHL1, UFD1, UQCRQ, VAMP8, VCAN, VTCN1, WNT5A, YWHAE, YWHAQ, YWHAZ

Experiment: HNF4A KD HUMAN GSE25417 CREEDSID GENE 1357 UP
